# HD Grade 2 Markers In Human Cerebellum (HG-U133B) GSE3790

Organism: Homo sapiens
Source: Enrichr library HDSigDB Human 2021
Set type: gene signatures collected for Huntington's disease research
Resource: https://www.hdinhd.org/

Genes (24):
ELAVL2 SVOP TMEM163 GABRG1 SLC16A6 MIR9-2HG EOMES OPRK1 NAP1L5 RFX4 SERF1A CPLX2 TMTC4 LATS2 MRAP2 ITFG1 SERF1B MBTPS2 ERICH3 DCLK1 LRATD2 SLC2A13 SNCA CIRBP

Study: GSE3790
